Organism: Homo sapiens
Source: Enrichr library L1000 Kinase and GPCR Perturbations
Set type: genes differentially expressed after knockdown, knockout, mutation or overexpression of the named gene
Resource: https://clue.io/

Up-regulated or higher (300):
AANAT, ABCB9, ACR, ACTL7A, ADAP2, ADGRG1, ADM2, ALK, ALOXE3, ALS2CL, ANKRD36BP2, APOO, ARHGEF12, ARHGEF15, ATP1B2, ATP1B4, ATP2C2, ATP6V1D, AZGP1P1, B3GNT4, BCAN, BMP10, BRD7P3, BRINP3, BTG4,
BTN2A3P, BTRC, C8orf44, CA5B, CADM1, CANT1, CAPN10, CASP9, CATSPERZ, CCDC144A, CCDC15, CDH12, CELF3, CEP250, CETN1, CFAP70, CFL1, CHD2, CHM, CHPF, CHRNA10, CHRNA3, CHST3, COPS2, COX6B1,
CRABP2, CRCP, CROCCP3, CRYBG2, CSF2, CYLC1, CYLC2, CYP2C19, CYRIB, CYSLTR2, DBT, DCLRE1A, DGCR11, DIPK2B, DLK2, DNAH17, DNAH6, DNASE1L2, DOCK9, DPH5, DST, ECH1, ECHDC3, EFCAB6, EFNA5,
EIF3I, ELL, EML2, ENOX2, EPB41L5, EPHA3, EPHA5, ERC2-IT1, ERCC4, EXOC7, FAM135A, FAM153A, FAM163A, FARP2, FBXO24, FEM1B, FER, FGF22, FKBP15, FLJ42627, FLRT1, FOXJ1, G6PC2, GABRB2, GALR1,
GAN, GAPDH, GARNL3, GCGR, GCKR, GHSR, GJA5, GLE1, GNAS, GNL3LP1, GOLGA6A, GPR12, GRM8, GRPR, GSTA3, H3C12, HECW1, HHAT, HKDC1, HLA-DRB6, HNF1A, HNF1B, HPR, HPS1, HPS6,
HS3ST1, HTR1D, HYAL4, IFNA2, IFNA6, IL13, IL17A, IL1RAPL2, IL3, IL5RA, IL9R, INHBC, INVS, IQCB1, KCNAB3, KCNJ1, KDM8, KIAA1654, KIR2DL1, KIR2DL3, KIR2DS3, KIR2DS4, KIR3DL1, KIR3DL3, KIT,
KLHL28, KPLCE, LARGE1, LINC01711, LINC02249, LOC100129648, LOC100507009, LOC79015, LOXL3, LRRN2, LUZP4, LYZL6, MAK, MAN1A2, MAP3K13, MAP3K9, MAPK8IP2, MAST1, MCC, MCF2, MDN1, MFAP3L, MKRN2, MLN, MMP11,
MTMR10, MTMR12, MTNAP1, MUS81, MVK, MYCNOS, MYCT1, MYT1, NAT9, NCOA3, NCR2, NDST4, NTRK3, NUDT7, OCRL, OR12D2, OR2F2, OR7C1, OR7E24, OR7E47P, OSBPL10, OTOF, OVOL1, P4HB, PANK4,
PCDHA9, PCDHB8, PCDHGA11, PCNX2, PDE3A, PDE4C, PHF20, PHF3, PIK3R2, PKDREJ, PLA2R1, PMFBP1, PPP4R4, PPY, PROZ, PSMA5, PTGIS, PTPRB, R3HCC1L, RAB3GAP2, RANBP3, RAVER2, RBM34, RDH16, RFPL3,
RHPN1-AS1, RNF185, RNF8, RPL13A, RPL35, RPL4, RPLP0, RPS16, RPS29, RPS3A, RTL8A, RUNDC3A, SCAMP5, SCCPDH, SCN11A, SENP5, SHCBP1L, SHTN1, SLC18A3, SLC1A6, SLC2A11, SLC6A13, SLC6A2, SMAD5, SMG9,
SMR3A, SNX13, SP2, SPTBN5, SQSTM1, SRPK2, STK17A, STRN, SUGP1, TAF7L, TAS2R7, TEK, TESK2, TEX13B, TLL1, TLX1, TNKS, TNS4, TOB1, TRIP11, TRIP4, TRPC3, TUB, TXLNG, UBA5,
UBR2, UNC5C, VEZT, VPS26A, VWA7, WDR11, WRN, XYLB, ZBTB6, ZFYVE9, ZNF221, ZNF224, ZNF292, ZNF446, ZNF451, ZNF480, ZNF484, ZNF518A, ZNF574, ZNF609, ZNF654, ZNF692, ZNF710, ZRSR2, ZSCAN32

Down-regulated or lower (300):
TEX13A HNRNPM CMKLR1 CHRNA4 RPL18 GOLGA8G APLNR SRR SEMA3F SCN2B PRKCG PHLDB1 PBX2 ETV3 MIR622 SEMA3D ITGB3 MTNR1A KAT6A AMOT ITGB5 RMND5B CRHR2 GLRA1 ZNF132
FTL MBD2 WDR1 RUNX1 SHH SSR1 SDC1 GPR50 KIAA0087 CRYBB3 TMEM80 ADCY10 AVL9 DDX19A IL36A NOL10 PDX1 LNPEP TLK1 GJA9 NT5C CDC23 SCLY CRHR1 TGIF2
AFF3 HGC6.3 ANKS1B APAF1 DOCK5 MKRN7P S100A13 TMEM121 MPIG6B SPAM1 MYL3 PUF60 CNKSR2 TTI2 LOC100287483 KEAP1 DMC1 TRAF1 AOC2 SAP30L NECTIN1 PCDHGB6 CSF2RA GPR135 CDKL5
CHML UTY UBE3A INHBB CDH9 HOXB8 SOX14 DCAF1 CNGB3 NUFIP1 ZNF771 RBMY2FP H1-1 CHD5 FSHR DSN1 LAG3 ICAM5 MCM4 FBXW10B SAP18 NDUFAF5 DCAF13 SYPL1 MTHFR
SLC25A44 MIS18A NT5M OR5I1 NOVA2 GGA3 DRD3 CALU PADI4 SOX1 TTC19 CDKN2D POLR3F TNNI3K NMRK2 MTHFS DIAPH3 SMPD1 CRYBB2P1 CDH8 GRIK3 PURG HDAC2 G3BP1 ORC6
PIK3R5 B4GALT7 PSPN HS3ST3B1 NAALADL1 VIPR2 RPS8 OR10C1 DCAF4 AKAP6 LOC644450 JAK2 SLC35A2 COL19A1 PIGO DRD4 GTPBP1 YIPF2 CRX TAAR5 INSL6 H4C6 CD28 POLR2L SLCO1A2
F2RL3 ACOX3 LTN1 HMHB1 RPAIN NR2E3 URB1 ST3GAL2 CCAR2 KRT37 SOX21 OCM2 ATXN7L1 FEZF2 COQ2 TAS2R16 KRT19 KIF1C PCDH11X PDZD7 PELP1 SCIN KPNA2 KLK15 DCAF15
CACNA1B SSTR5 ZBTB7A HRH4 OR2B2 PDE6H RAB8A HNRNPA3P1 SFPQ KRT8 ADAM18 TTTY2 TCP10L3 NHP2 RBMXL2 KCNQ4 TMEM109 CHRNE NOP14-AS1 ADGRV1 ITGA2B NCAPH2 CGREF1 POFUT2 CCKAR
MLLT1 SMG5 FAM186A FSCN2 OSM TRIM3 OPN1SW SLC66A3 CAD FHOD1 TSSK1B FEZ2 VPS9D1 PAX3 DYRK1A ILF3 SLC9A3 TACR1 ADGRF1 NRL SPATA31C2 PHAF1 FOXP3 ICAM1 AKAP10
CACNG5 CFAP46 LOC100294145 EEF1AKMT2 PRKY RGR CHST8 TUBB1 GRIP1 LILRB2 PTPN1 ETV2 PPP6C GNAT2 H4C13 MYCBP NFYC INSRR PCDHA10 PTPRJ RHCG COX10 ZNF460 MPL PCDHA3
LOC730227 NFKB1 ELP6 CLDN11 PPIEL CSE1L GPR68 LYPLA2P1 SLC7A1 KLF17P1 HEYL AVP ACRV1 OPRM1 CPNE6 ADRB1 WDR55 CSTF2 TRPC7 B9D1 KRTAP5-9 SLC25A42 EXTL1 OR1A1 ATF6B
NEUROG3 TBX6 CEBPE GP5 RFXAP ADAM20 LBX1 MAGEC3 INPP5B SENP3 SLC26A1 TTC38 MTSS1 WDR76 LOC220077 MNMIP1 OR1A2 POU3F3 FUT7 OR3A2 P2RX2 TMED10 SMARCAL1 TRADD MYH14

Set: IKBKB knockdown 96h MCF7
